Gene list: GSE80098,GSE80366_0_v_6_progesterone_human
Species: Homo sapiens
Database: Harmonizome dataset RummaGEO Drug Perturbation Signatures
Description: cells t47d sicontrol 12 hours rnaseq type er+/pr+ cell models line er/pr status drug 10 nm hormone exposure time breast cancer vs cells t47d sifoxa1 12 hours rnaseq type er+/pr+ cell models line er/pr status drug 10 nm hormone exposure time breast cancer (RummaGEO, )
Study: GSE80098, GSE80366
Link: https://rummageo.com/term-search?q=GSE80098,GSE80366
Set type: drug perturbation
Association: gene-drug perturbation associations by differential expression of gene following drug perturbation
Measurement: gene expression by RNA-seq

Increased expression (787):
ZNF83, PDE2A, AGPAT1, FURIN, P2RX2, HSPA5, RIN3, PYGL, F2R, CHRNB2, ARHGAP18, IFI27, ABCA2, S100A8, ANXA4, TP53I3, GPR143, HPN, UNC5B, ARRDC2, NDUFV1, RAB7B, CABP7, OSBPL5, PLXNA2,
INF2, S100A9, BBOX1, CLCN6, CASKIN1, GAS6, CREB3L1, GDPD5, LAMB1, BEST1, FLYWCH1, MUC16, IFIT2, PABPC1L, LTF, PLSCR4, MYLK, CD68, FRMD4A, LGMN, SNCB, PLPP3, DSC3, SLC16A3, HHIPL2,
CD74, ENDOD1, ABCC3, PLEKHG4, MMP11, DUSP6, SMPD1, CMYA5, DGAT2, TRABD, DENND2A, PNPLA1, GRHL3, STEAP4, PLD3, MIB2, C4A, B2M, FAIM2, LIN7A, BRD1, SCARA3, ENGASE, ASPHD1, KCNH8,
P3H3, CST7, ABCA1, EXTL1, INSYN1, TMEM171, ATG16L2, EEPD1, BTN1A1, PRPF6, SULT1E1, PHF1, GPRC5C, MED12L, C4B, ST6GALNAC4, CAVIN1, SEZ6L2, LDHD, RSU1, CARNS1, NCOR2, PPARGC1B, HSF4, RAC2,
CDCP1, APP, NCKAP1L, SKAP2, CXADR, ADGRE5, ECE1, UNC5A, PRSS23, UNKL, S100A4, BCAN, TNFRSF18, COXFA4L2, MCC, SFXN5, SLC22A17, TNFAIP3, UBL4A, LPIN3, CGB7, LIMCH1, ARHGAP9, KRT17, TNFAIP2,
ITGA6, ADGRB1, RTL5, COQ8A, ERN1, TMCO1, TGM6, SPEG, CNTNAP4, RAB15, FYN, DEGS2, PLIN4, MCFD2, IFITM1, TRABD2B, BCAP31, RGS3, ELAPOR1, ST6GAL1, SBSN, P3H4, COL27A1, GGT1, NKPD1,
SELENOP, NIPSNAP3B, RCAN1, AIF1L, COL18A1, GJB5, TNFSF10, ESPN, CDKN1C, CPA4, ZBTB47, COL4A5, SDCBP, TNS4, TBX3, CYB5A, IFNL4, KIF5A, ENG, TUBG2, SSR4, TMPRSS2, DGAT1, IFI30, EML3,
PRDM1, ASTL, MYO15B, BOC, PTN, GK5, SLC22A31, IGF2, BEAN1, MFAP3L, KCNIP2, SYTL1, CYP27B1, ARHGAP15, PNPLA3, ANXA8L1, SH3RF2, DNPEP, HSP90B1, PODXL, AMDHD2, PSMB8, LAMP3, GPER1, CCDC152,
ORM1, ARHGEF40, PTK7, AK1, SLC48A1, CXorf38, NFATC1, MVP, TMC8, MALL, UBE2L6, SLC7A8, ADAP1, DTX4, CAMK2A, SNCG, STON2, PLPP1, THPO, ST14, GOLGA8B, AMER1, ZNF107, SLC67A1, CERS4,
SSC5D, ITGA3, SLC25A37, VWA7, PHGDH, PLIN5, MCAM, SCARB1, CELF3, RENBP, IRAK2, ABHD8, NRXN2, MICALL2, APOL6, CPA5, TTBK1, LINGO4, HRH3, TNNT1, TIMP1, P3H1, KCNQ1, PPP4R3C, ASPH,
EXOC3L1, ENDOU, TMPRSS4, ATP2B1, PLEKHA4, TTC7B, NEIL1, CHAMP1, JARID2, CCL22, AP1G2, TGM2, CRYZL2P-SEC16B, INSC, PDIA3, PODXL2, SH3BP5, SQSTM1, C6orf47, SPRR3, AFAP1L2, ABCB9, SLC6A17, PON1, TTC16,
GPT, PHLDB2, LTB4R, TREM1, HLA-B, FAM110D, FGD5, SLC33A1, LENG8, GRAMD1B, AGPAT2, VSIG8, GPC3, VDAC2, PLAU, GALT, ADRA2B, TPK1, SACK1F, H4C15, ATP6V1C2, PRSS36, DLL4, LAMB3, NPR1,
ACVRL1, C1orf115, QSOX1, SEMA6B, UBA7, EPHX2, LPAR1, VSIG10L, ANKRD28, ATG9B, LIPG, LIAT1, H2AC12, SOX9, APOE, BAIAP3, COL13A1, PLA2G4C, KLHDC8B, EML2, DHH, ARHGAP1, SUSD2, SIL1, EVC,
DHRS2, GOLGA8R, SEMA4A, ST6GALNAC6, KLC4, CLSTN3, HAP1, PDIA4, BMP1, PLAAT3, FAM43A, CHRNB4, ADGRB2, EML1, CHCHD10, PGPEP1, TNS1, SEC24D, LY6E, ASIC1, CDPF1, IFITM2, PLCB2, LGALS12, RIN1,
BIN1, GPR135, APMAP, FZD7, F2RL1, RNF145, CERCAM, MTMR14, WDR82, HLA-C, MAP3K12, TTLL3, SLC6A9, NRG2, TBATA, SASH1, CEND1, CCL5, RCOR2, SCGB1D1, MX2, S100A1, LONP1, SYNGAP1, DLL1,
CCDC9B, DUSP2, TMT1A, GOLGA8A, TMEM145, FAM167B, DNM1, APOL1, ELOVL7, IGLON5, ICOSLG, PADI2, RNASE3, RGS11, CYTH3, PADI3, GKN1, S100A14, MMRN2, B3GNT3, KLHDC8A, CCDC194, ROM1, PLOD1, HCN4,
ADAM11, TBC1D20, ELOVL6, RAET1L, PLAAT4, ATP6V1G2, SYTL2, CAPN3, NDRG2, KLHDC7B, TMEM184A, GNPDA1, TUB, EGFL7, RAB11FIP5, LMAN1L, HAL, CREB3L2, TECTA, XYLB, DOK4, CDH15, RORC, FRMD8, TLCD2,
DUSP4, ATP2C2, WNT6, DUSP15, S100A6, ZBTB5, TPCN1, LOXL1, TINAGL1, CYSRT1, CRABP2, CAMK2B, GPT2, MFSD2A, CILP2, SESN2, SERP1, XAF1, ZNF846, CERS1, KCTD14, GPD1, EME2, THRSP, PGF,
GGT5, TMTC1, L1CAM, SULT1A1, CCL4L2, LIPT2, MAPK8IP2, RNF149, HLA-A, CYGB, ABCB6, SELENBP1, D2HGDH, IGFBP6, SLC5A1, CLSTN1, YPEL2, RAB3IL1, TTC36, PITPNM3, FTL, IVL, FCN2, PALMD, CARD9,
STMN3, LGALS3BP, BTN3A2, SYP, ST3GAL5, STING1, USH1G, FUT2, LGI3, KIRREL1, MARVELD1, ZDHHC11B, CANX, GLI3, CACNA1F, SGK3, MEIS3, LMO2, SLC25A45, CHRD, HYOU1, FFAR4, HAS3, GAS2L2, PRPF3,
TRIL, GHITM, LRG1, IL32, DDIT3, PDZK1IP1, SH3PXD2B, ZNF589, SLC4A8, PROB1, COPZ2, ALS2CL, FAXDC2, ARHGAP23, TBC1D24, DUOXA1, BTG2, RYR1, GPR78, PRKAR1B, PTAFR, ARHGAP4, WSCD2, RAP1GAP, P2RX7,
DAPK2, XRRA1, RIMBP3, EPX, NAV2, GRN, IFIT3, STX1B, PAMR1, SCN4B, PAG1, CHPF, C3, CASP1, SLC2A4, DNMBP, SMPD3, KCNK3, SOX8, HLA-F, CTSL, GJB1, ADRA2C, COL5A1, B4GALNT3,
CFB, UNC93B1, SERPING1, IFITM3, KLK6, GREP1, CYP1A2, HYAL3, PCYT2, NHLRC4, PSORS1C2, PSG8, PRSS16, BRSK2, ATP6V1B2, PPIB, GLCE, HLA-E, PDE4D, RGS14, NXPH4, IGSF9B, ALX4, TMED3, PARP6,
MYLIP, PEDS1, GVQW3, ADHFE1, CCNL2, INHA, GPNMB, IQSEC2, SNAI1, FAM167A, RASA4, PRSS8, COL4A6, PSMB9, PPP1R3E, COL26A1, ADORA1, AOC1, VLDLR, STEAP3, LTBP3, BHLHA15, TRIM38, SPON2, RPS6KL1,
BATF2, KREMEN2, GPR20, PROCR, PAX2, DIPK1B, NYNRIN, CHRNA3, ICAM5, CLU, TRIM69, SNPH, SPAM1, CSF2RA, CHI3L1, HERC3, FAM78B, NPIPA2, TM4SF1, CTSB, MDK, GGTLC2, FAT2, MAN1B1, AREG,
SUOX, CX3CR1, SDR9C7, KCNH3, RAB3C, COMT, CD81, GALNT6, INPP5D, STK4, DOCK8, COL6A1, ANO9, RNF24, CPNE7, HADHB, LYNX1, TMEM92, CIMAP1B, TNFRSF11A, CHRM1, IL1RN, NRP2, TINCR, PIK3R1,
SEMA4G, DERA, FOXD1, EGR1, MFGE8, VASH1, SECTM1, SPTSSA, VSIR, TRAF1, ETV6, SYT12, SLC16A13, MTSS1, GSDMA, SLURP2, LTBP4, EVA1A, DISP2, TWF2, LLGL1, DOC2A, C10orf105, P2RX6, CCDC69,
WARS1, SERPINH1, VWA5A, STRIP2, LINGO1, QTRT1, PRICKLE1, HLA-DPA1, GIPR, PDIA6, PGM1, ANXA1, MMP28, B3GAT3, IL34, SLC39A2, CRAT, LYN, TCF7, OBSCN, SLC39A11, PEX6, TMEM175, DEGS1, RAPGEF3,
CD70, VEGFB, ZNF251, NOX5, GBP4, PAX6, LTBP1, SSTR2, PDZD7, TRIM5, ACSS2, ADAMTS13, MOCS1, TNFRSF6B, ARAP3, LCN2, SMARCD3, PSMB10, UNC13A, SLC4A11, SYNM, MAPK11, SIDT2, CFAP65, TTLL11,
AVPR1B, XDH, MRAP2, LMBR1L, SUSD4, LOC102724560, TMEM163, BUB1B-PAK6, ARID5A, CASP14, NES, TMOD1, RASSF3, LCN12, PML, HEXD, SPOCD1, CAPN11, ACE, B4GAT1, PROM2, TP63, ASS1, RTN4RL2, PCDH20,
APLP2, TGM5, MPP2, LGALS9, FBXO2, ARC, CKAP4, SACK1A, MAOB, PLCH2, MAFG, TECPR1, PRRT1, ABCD1, TNS2, CFAP73, SIRPA, OASL, SMAD1, FAM25G, CST3, TTYH2, AARS1, PPP2R1B, BTN3A1,
FAM78A, CDK18, TBC1D14, CCDC88B, EPHB1, GALNT15, PEAR1, FDXR, CLIP2, SCO2, SH2D3C, ALDH2

Decreased expression (582):
ABCC11 ABCC5 ABHD2 ACACA ACER2 ACLY ACTL6A ACTR2 ADAR ADGRG6 ADM ADNP AFF3 AFG2A AGO1 AGO2 AGR2 AHR AJUBA AKTIP ANKRD6 ANKRD9 ANLN ANO6 ANXA3
ANXA6 AOPEP AP3M1 AREL1 ARFGEF3 ARHGAP11A ARHGAP19 ARHGEF12 ARL6IP1 ARLN ARPP19 ASAP2 ASH2L ASPM ATG16L1 ATP2A2 ATP6V1D ATP8A2 ATP9A ATPAF1 ATPSCKMT ATXN1 AZIN1 BAG1 BARD1
BAZ1B BCAS1 BCL9 BLOC1S5 BRD3 BRI3BP BROX BTBD1 BTBD3 BTG1 BUB1 BUB1B BZW1 C5orf24 CABLES1 CACNG4 CALM1 CALM3 CAND1 CAPZA1 CASD1 CASP6 CBX1 CBX3 CBX5
CCDC125 CCNA2 CCNB1 CCNB2 CCNG2 CCNI CCT6A CD24 CD47 CDC42BPA CDC42BPB CDCA2 CDH19 CDK1 CDKN2B CDKN3 CEBPE CELF1 CELSR1 CEMIP2 CENPE CENPF CEP295 CEP41 CEP55
CEP97 CERK CERS6 CHD3 CHEK1 CHEK2 CHORDC1 CHST1 CIP2A CKAP2 CKAP2L CKAP5 CKS2 CLDN1 CMTM4 CNN3 CNNM4 CPE CPT1A CRYBG1 CRYM CSE1L CTNNA2 CTNND1 CTPS1
CYFIP1 CYP51A1 DCAF6 DCK DCP2 DCTN4 DCTN5 DDI2 DDIAS DDX5 DDX6 DEFB131A DEK DEPDC1 DESI2 DGKD DHRS9 DHX15 DHX9 DIAPH3 DIP2B DIXDC1 DLGAP5 DNA2 DNALI1
DOCK11 DPH3 DSCC1 DST DSTN DUSP3 DYNC1I2 DYNLRB1 ECT2 EEF1A1 EEF1G EEF2 EFNB2 EFR3B EHF EIF3L EIF4G2 EIF4H ENSA ENTPD5 EPHA4 ERBB3 ERG28 F7 FAM234B
FAM53C FAR1 FARP1 FBXL18 FBXL3 FBXO45 FBXW2 FEM1C FGFR2 FIGN FLNB FN1 FOXA1 FRK FRYL FSIP2 FYTTD1 FZR1 G2E3 GAS2L3 GDI2 GGH GLO1 GMPS GNAQ
GNB1 GNG5 GPATCH8 GPR137B GPRC5B GSPT1 H1-2 H2AZ2 H2BC11 H3-3B HACD2 HACD3 HBS1L HCAR1 HELLS HID1 HIF1AN HIGD1A HIPK2 HMGB1 HMGN2 HMMR HNRNPA1 HNRNPA3 HNRNPAB
HNRNPR HNRNPU HNRNPUL1 HOOK3 HP1BP3 HSBP1 HSP90AA1 IGF1R IGFBP2 IGFBP5 IL13RA1 ILF2 INHBB INIP IPO9 IRGQ ISOC1 ITGB1 JPH1 JPT1 KBTBD2 KBTBD4 KCNF1 KCNJ3 KCNK2
KCTD3 KDM5B KIAA0232 KIAA0586 KIF11 KIF14 KIF15 KIF18A KIF20A KIF20B KIF23 KIF4A KIF5B KIFBP KITLG KLHL9 KNL1 KNOP1 KPNA2 KPNA6 KREMEN1 KRT8 LAPTM4A LASP1 LEPROT
LGI1 LMCD1 LPAR4 LRIF1 LRIG3 LRRC58 LRRN1 LUZP1 MAP4 MAPK1 MAPK1IP1L MAPKAPK2 MARCKSL1 MARVELD2 MATN3 MB21D2 MECP2 MED21 MEMO1 MEX3A MGAT5 MIB1 MLLT6 MLXIP MORF4L1
MPG MRPL18 MRPL44 MRPS16 MSH2 MSH6 MSMB MTCL2 MTF2 MTMR1 MTUS1 MYEF2 MYL12A MYL12B MYO1B MYO1D NAA50 NAP1L4 NCAPG NCS1 NDC1 NDC80 NDE1 NEDD1 NEK2
NEK6 NEMF NEMP1 NHSL3 NIPAL3 NLRC4 NOL9 NONO NOTCH2NLB NRARP NRAS NSFL1C NSMCE2 NT5DC2 NTN1 NUCKS1 NUDT3 NUP107 NUP153 NUP155 NUP188 OCRL OGA OGT OTOS
OXSR1 PABPC1 PALLD PARPBP PBX1 PCDH18 PCDHB16 PCDHB5 PCDHB8 PCDHGA1 PCLAF PDGFB PDLIM5 PEG10 PGK1 PHF13 PHKB PHTF2 PIGX PIK3R3 PKD1L1 PKN2 POLR2G POMK PPA1
PPIA PPP2R5E PPP3R1 PPP4R1 PRDM2 PRKAR2A PRKD3 PRKDC PRLR PRORP PRR11 PRRC2A PRRC2C PSME3 PTAR1 PTBP3 PTGER3 PTGER4 PTGES3 PTMA PTPN11 PTPN21 PTPRF PURB PWWP3B
PXDN RAB32 RAB33B RAB3IP RACGAP1 RAD21 RAD51D RAN RANBP1 RASEF RASL11B RBBP4 RBM12 RBMS2 RC3H2 RCAN2 RDX REEP3 REEP5 REST RFWD3 RGMB RHOA RHOB RND1
RNF10 RNF103 RNF114 RPL15 RPLP0 RPS6 RRM1 RRP1B RTF1 RTN4 RUSC2 RYBP RYK S1PR3 SACK1D SATB1 SCRN1 SDC2 SDC4 SDHAF2 SDHC SEC22C SECISBP2 SEPTIN11 SEPTIN7
SERF1B SET SFT2D2 SGMS1 SGO2 SH2D4A SH3BGRL SH3RF1 SHISA2 SIPA1L2 SKA2 SKIL SLC20A1 SLC24A3 SLC25A16 SLC25A17 SLC25A5 SLC35B2 SLC35F6 SLC39A13-AS1 SLC40A1 SLC66A3 SLC6A4 SLC7A6 SLC9A2
SLC9D1 SLCO3A1 SLF1 SMARCA1 SMARCA4 SMARCC1 SMC1A SMC4 SMCR8 SMIM14 SMU1 SMYD2 SOCS3 SORT1 SOX2 SOX4 SPC25 SPIDR SPNS1 SPRING1 SPTLC3 SRI SRP14 SRPK1 SRSF1
SSX2IP STARD10 STK38 STMN1 STX12 SUGP2 SULF1 SUPT16H SUV39H2 SUZ12 SVIP TACC1 TAF9B TAOK1 TC2N TCF7L1 TCOF1 TDG TFAM TFRC TGFB2 TGFBR1 THBS1 THSD7A THUMPD1
TMCC1 TMEM106C TMEM14A TMEM167B TMPO TMPRSS13 TMSB4X TNFRSF21 TOP2A TP53BP2 TPM3 TPO TPX2 TRAM2 TRIAP1 TRIP13 TRPS1 TSPAN13 TSPYL1 TTC3 TTC5 TUG1 TXNDC16 UBA1 UBE2C
UBE2H UBE2K UBE2N UBE2Q2 UBE2Z UBE3C UBL3 UCP2 USP22 USP53 UTRN VAPB VCX VDAC1 VMA12 VPS33A VPS37C WSB2 WWC2 XBP1 XRCC5 YEATS2 YIPF1 YTHDF2 YWHAE
YWHAG YWHAQ YWHAZ ZBTB42 ZNF385A ZNF664 ZWILCH
